Gene list: CPC016 ASC 24H-teniposide-10.0
Species: Homo sapiens
Database: Enrichr library LINCS L1000 Chem Pert
Set type: genes differentially expressed after treatment with a drug or compound
Resource: https://clue.io/

Up-regulated or higher (51):
- ABCA5 (ATP binding cassette subfamily A member 5)
- ABLIM1 (actin binding LIM protein 1)
- ACTL7A (actin like 7A)
- AHNAK (AHNAK nucleoprotein)
- AKR1B1 (aldo-keto reductase family 1 member B)
- APOE (apolipoprotein E)
- ARG2 (arginase 2)
- ARPC2 (actin related protein 2/3 complex subunit 2)
- ATP6V0A2 (ATPase H+ transporting V0 subunit a2)
- BAP1 (BRCA1 associated deubiquitinase 1)
- BIN3-IT1 (BIN3 intronic transcript 1)
- BTN2A2 (butyrophilin subfamily 2 member A2)
- CAPZA2 (capping actin protein of muscle Z-line subunit alpha 2)
- CARMIL1 (capping protein regulator and myosin 1 linker 1)
- CCDC177 (coiled-coil domain containing 177)
- CEP83 (centrosomal protein 83)
- CHMP6 (charged multivesicular body protein 6)
- CLEC16A (C-type lectin domain containing 16A)
- CNMD (chondromodulin)
- CNOT4 (CCR4-NOT transcription complex subunit 4)
- CREBL2 (cAMP responsive element binding protein like 2)
- DGCR6L (DiGeorge syndrome critical region gene 6 like)
- DNAI2 (dynein axonemal intermediate chain 2)
- EDEM3 (ER degradation enhancing alpha-mannosidase like protein 3)
- ENDOU (endonuclease, poly(U) specific)
- FAM163A (family with sequence similarity 163 member A)
- FOXC2 (forkhead box C2)
- FOXL1 (forkhead box L1)
- GDF10 (growth differentiation factor 10)
- GNL3L (G protein nucleolar 3 like)
- HNRNPAB (heterogeneous nuclear ribonucleoprotein A/B)
- HOXA11 (homeobox A11)
- ITCH (itchy E3 ubiquitin protein ligase)
- LSM14A (LSM14A mRNA processing body assembly factor)
- MAP2K2 (mitogen-activated protein kinase kinase 2)
- NFIB (nuclear factor I B)
- NOX4 (NADPH oxidase 4)
- NR1H2 (nuclear receptor subfamily 1 group H member 2)
- NRG1 (neuregulin 1)
- OGT (O-linked N-acetylglucosamine (GlcNAc) transferase)
- P4HA2 (prolyl 4-hydroxylase subunit alpha 2)
- P4HTM (prolyl 4-hydroxylase, transmembrane)
- PHKB (phosphorylase kinase regulatory subunit beta)
- PTPN6 (protein tyrosine phosphatase non-receptor type 6)
- PTPRJ (protein tyrosine phosphatase receptor type J)
- RAB3GAP2 (RAB3 GTPase activating non-catalytic protein subunit 2)
- RASA1 (RAS p21 protein activator 1)
- TAF7L (TATA-box binding protein associated factor 7 like)
- UBE2C (ubiquitin conjugating enzyme E2 C)
- UBQLN2 (ubiquilin 2)
- ZKSCAN5 (zinc finger with KRAB and SCAN domains 5)

Down-regulated or lower (83):
ABCC6 ABCC8 ADRB3 AFF1 ALG12 ALOX5AP AP3S2 ARHGAP33 ARID1A ATP5PB ATP6V1C1 ATP6V1F BAD BCL6 BHLHE40 BMP3 CAPNS1 CAPRIN1 CASKIN2 CCKBR CCL8 CD164 CDC14B CEACAM5 CEP68
CEP97 CES3 CHD7 CHRNG CIAPIN1 CLEC7A CLN3 CLU CNOT3 CR2 DEFB1 DENR DICER1 DYNC2LI1 EID1 EIF5A ENSA EP300 EPS8 ESRRA GFI1B GHR GJB5 GPX1 HBB
ICAM3 IFI44L IKBKB ITGB3 LAGE3 LSR MIA2 MUC1 MYL9 NCK2 NGRN NPBWR2 NPRL2 NR2F6 NRF1 NTRK2 PAGR1 PMP22 PMPCA PNLIPRP2 POU2F1 PRKAR1A PRKAR1B RARB RRP8
SMNDC1 ST3GAL6 TASOR2 TIMM17B XK ZC2HC1C ZNF10 ZNF821
